Organism: Homo sapiens
Source: Enrichr library LINCS L1000 Chem Pert
Set type: genes differentially expressed after treatment with a drug or compound
Resource: https://clue.io/

Up-regulated or higher (25):
- HNF4G (hepatocyte nuclear factor 4 gamma)
- HCG4B (HLA complex group 4B)
- HEMK1 (HemK methyltransferase 1, mitochondrial release factors N(5)-glutamine)
- NOX4 (NADPH oxidase 4)
- CYP51A1 (cytochrome P450 family 51 subfamily A member 1)
- MAPRE3 (microtubule associated protein RP/EB family member 3)
- IPO9 (importin 9)
- GOLGA2 (golgin A2)
- ASAP2 (ArfGAP with SH3 domain, ankyrin repeat and PH domain 2)
- CA4 (carbonic anhydrase 4)
- HOMER2 (homer scaffold protein 2)
- ATP6V0A1 (ATPase H+ transporting V0 subunit a1)
- KLHL26 (kelch like family member 26)
- KIAA0894
- CACNG5 (calcium voltage-gated channel auxiliary subunit gamma 5)
- CAPN10 (calpain 10)
- FAIM (Fas apoptotic inhibitory molecule)
- CCHCR1 (coiled-coil alpha-helical rod protein 1)
- ARHGAP19 (Rho GTPase activating protein 19)
- ERG (ETS transcription factor ERG)
- PRPF18 (pre-mRNA processing factor 18)
- PPFIBP2 (PPFIB scaffold protein 2)
- CCR9 (C-C motif chemokine receptor 9)
- IMPG1 (interphotoreceptor matrix proteoglycan 1)
- PPP6R1 (protein phosphatase 6 regulatory subunit 1)

Down-regulated or lower (13):
ADCY9 ADRB2 ASF1A ATN1 CISD1 CMPK1 CPNE3 JADE2 OPLAH TFDP1 TMCO1 TP53BP1 UFM1

Gene list: CPC014 MCF7 6H-stk397047-10.0
